GP1BA
Homo sapiens, Harmonizome dataset LINCS L1000 CMAP CRISPR Knockout Consensus Signatures

glycoprotein Ib (platelet), alpha polypeptide. Glycoprotein Ib (GP Ib) is a platelet surface membrane glycoprotein composed of a heterodimer, an alpha chain and a beta chain, that is linked by disulfide bonds. The Gp Ib functions as a receptor for von Willebrand factor (VWF). The complete receptor complex includes noncovalent association of the alpha and beta subunits with platelet glycoprotein IX and platelet glycoprotein V. The binding of the GP Ib-IX-V complex to VWF facilitates initial platelet adhesion to vascular subendothelium after vascular injury, and also initiates signaling events within the platelet that lead to enhanced platelet activation, thrombosis, and hemostasis. This gene encodes the alpha subunit. Mutations in this gene result in Bernard-Soulier syndromes and platelet-type von Willebrand disease. The coding region of this gene is known to contain a polymophic variable number tandem repeat (VNTR) domain that is associated with susceptibility to nonarteritic anterior ischemic optic neuropathy. [provided by RefSeq, Oct 2013] (NCBI Entrez Gene Database, 2811)

Link: https://ncbi.nlm.nih.gov/gene/2811
Set type: gene perturbation
Association: gene-gene associations by differential expression of gene A following perturbation of gene B
Measurement: gene expression by L1000 assay

Increased expression (250):
MAP7, HPRT1, AGR2, FST, OXA1L, SORL1, TSPAN8, MFAP5, ALDH1A1, CCNB1, SPINK1, RAI14, ENC1, MOXD1, SFRP4, GNAQ, FBN1, FEZ1, CILP, ADA, NR2F1, CALD1, F2RL1, ROBO1, KCTD12,
CHEK1, SEPTIN11, STK10, PEG3, AGPAT5, PAWR, CTNNB1, SULT1C2, RNPS1, SRC, PLS3, COL14A1, SNX7, PDGFRA, PTPRN2, AKAP12, COL4A6, HEPH, HOXB6, MYO1B, HSD17B2, IFRD2, LUC7L3, NQO1, CLCA1,
DDAH1, WWTR1, REG3A, SRPX, ACD, GLS, STK39, NUSAP1, DUT, ENOPH1, HMMR, EDN1, COL4A5, DCUN1D4, PLN, DMD, PALLD, ITGA6, NOTCH2NLA, ASPN, TOX3, FERMT1, IL17RB, CHGB, H2AX,
CDC42, ATP8A1, LAMA4, NACC2, JAM3, GPR37, SCG5, LTBP1, TRIP13, FAHD2A, IL1A, ACOX2, AKR1C3, SPINK2, ZNF589, EPB41L4B, ABCC3, HMGB2, RNASE1, KLHL23, HSPD1, HPGD, GPC3, SGCE, TPD52,
IPO5, UGT2B15, SI, PIN1, SYNJ2, RAB32, RSL24D1, PDCD6, COL10A1, HPGDS, EMX2, IMPDH2, CCL19, SLC25A6, LGR4, MYO6, XIC, UGT2B17, STK26, NAP1L1, EPB41L3, NDP, TRIM2, SRSF1, DKK3,
P4HA1, RBM3, HAUS4, MYO5C, CTNNAL1, MBL2, RNF128, CDS1, TNC, TNIK, CTSZ, SPRY2, MEN1, FAM169A, CKS2, FLNB, IGF2BP3, VPS13C, PHACTR2, SHTN1, OGN, SLC12A2, FNBP1, WSB1, ENPP2,
SMC1A, SPRED2, COMP, AUTS2, BAD, RCAN2, ITPR1, GINS2, SPINK4, FCGBP, SETX, MYH11, SPA17, EPCAM, MEIS2, CNN1, PSMC6, RUFY3, HNMT, THG1L, IKBKE, NRCAM, TMC5, PTGER4, KLK5,
CBX1, ACTG2, OSR2, MFAP2, GMDS, SCAMP1, TUBB4B, PRMT5, CPE, SLC27A2, ITM2A, COLEC12, PRC1, GPX2, PLS1, AGAP1, GOLPH3, FBN2, GASK1B, SFPQ, NFASC, PMP22, SNRPB, TRAF3IP2, MTCL1,
SRSF6, SPARCL1, MYO1E, ARHGEF40, EPRS1, CDKN3, BTNL8, HNRNPA3, SAMD4A, ACP6, RAMP1, ELN, DKK1, CDCA4, SPON1, TBC1D12, EIF1AX, PRPS2, GFAP, LGALS4, DOCK4, ADD3, OTUB1, ITPK1, MFAP4,
CADM1, OIP5, MLXIP, HDAC1, GAL, NPM1, FBLN5, PCLAF, SUN1, CEL, PIAS1, AKR1B10, MZT2A, ARHGEF12, COL21A1, TOX, ANG, NR3C1, ICA1, HS3ST1, ZNF207, CEP55, C7, PBK, MRPS2

Decreased expression (250):
S100A8, SLPI, SRGN, AQP3, S100A9, KRT15, UCP2, LCP1, JCHAIN, IFITM1, CYP4B1, GNAS, BAG3, BST2, XPO7, HLA-B, LY6E, PPBP, CFB, RNF167, KRT23, ALOX5, IFI27, H2AC6, THBD,
AQP1, TMEM45A, FABP4, MX1, LTF, KRT14, NELL2, CD74, KRT17, MT1X, YTHDF1, KRT13, RSAD2, DUSP5, IL1RN, IFI6, CSTA, CTSB, KDM5D, KRT5, ALAS2, COCH, LGALS13, IFIT3, SLC4A1,
BASP1, NEU1, IRF7, CD55, WDR26, SLC30A1, IFI16, CD9, BTG2, LSM5, TYROBP, SCNN1A, PRDX2, CLCA2, KLF11, TNFSF10, CLIC5, S100A7, SIRT3, LY96, ECM1, FGG, PRKAR2B, CYBB, CMAHP,
TNNT1, CLIC3, AHSP, MFSD1, GPD1L, FCGR3B, PPP1R1A, DENND1B, PFKFB3, KLK11, S100A12, LYZ, EMC3, PF4, PHLDA1, PDZK1IP1, LBH, ARG2, IFIT1, ESR1, CRISP3, LAMP1, OXTR, EPB42, KRT6A,
SCGB2A2, CRYAB, GPATCH8, OS9, RBM38, OPN3, TAPBP, TMEM140, GFOD3P, FCER1G, LAPTM5, HLA-DQA1, FOSL2, SERPINB4, ADM, PLAAT4, TGM2, OBSL1, HCK, HLA-C, CAPG, BCL3, HMOX1, CRABP2, PROM1,
ZNF586, ACP5, EPHX1, NKG7, TAL1, S100A11, C5AR1, STOM, HSPA6, S100A2, GIMAP4, RTN2, STK38, RCAN1, PODXL, CST7, CD53, HOXC10, MKNK2, GABRE, FOXO1, TBC1D31, TNS1, KRT1, PLAAT3,
CAMSAP2, TMEM100, ABCA3, ZNF185, TACSTD2, NPY1R, CTSL, LY6D, SOCS3, INAVA, ATP6V1D, TXNDC9, DUOX1, ST6GAL1, EIF1AY, DDAH2, GABARAPL1, IFI44L, SLC7A5, TIMP4, IFI44, ENO3, SLC2A1, SELENBP1, DZANK1,
SEMA4C, EGR3, FOSB, CALML3, ALOX5AP, SCEL, SERPINB3, TBC1D9, TPP1, ARMCX3, CFD, MS4A3, GTF2IRD1, CITED2, CST6, GRN, CDKN1A, SLC5A6, DAXX, ACSL1, GBP1, RHCG, NGFR, TRIP10, IGFBP4,
GLYAT, BANK1, DNAJB1, SERPING1, DEFB1, PLBD1, SCGB1A1, LAMP3, RAI2, DNAJA3, SIGLEC15, PPP1R15A, PBX2P1, ARMCX1, PLIN2, FAXDC2, TAP1, NDUFA3, LAPTM4A, SERPINA1, HLA-DRB1, CLGN, ADIRF, RGS4, PSAP,
SIK1, LY75, CYP1B1, LEPROT, TNNC1, IL7R, RPA2, ZNF419, XK, HBD, EPS8L2, PLAUR, GBP2, EPS8L1, CHD7, KYNU, RAB5B, SLC24A3, FBXO7, PRKD2, CCL18, MOSPD1, STEAP3, CNIH4, RELB
